Gene set: CPC012 MCF7 6H-BRD-K19624190-10.0
Species: Homo sapiens
Database: Enrichr library LINCS L1000 Chem Pert
Set type: genes differentially expressed after treatment with a drug or compound
Resource: https://clue.io/

Up-regulated or higher (16):
AAGAB, ADAMTS8, ADH5, ALDH3A2, ARHGAP6, CARMIL1, CRY2, DPYSL4, GFAP, HNRNPA3, JPT2, LGALS4, NRG1, PDE4DIP, PTK2B, TM4SF1

Down-regulated or lower (3):
- GATA3 (GATA binding protein 3)
- MBD3 (methyl-CpG binding domain protein 3)
- HEBP1 (heme binding protein 1)
